CPC003 HCC515 24H-vorinostat-10.0
Homo sapiens, Enrichr library LINCS L1000 Chem Pert

Set type: genes differentially expressed after treatment with a drug or compound
Resource: https://clue.io/

Up-regulated or higher (143):
- FAM168A (family with sequence similarity 168 member A)
- FAM182B (family with sequence similarity 182 member B)
- MAMLD1 (mastermind like domain containing 1)
- MEIS3P1 (Meis homeobox 3 pseudogene 1)
- PGM1 (phosphoglucomutase 1)
- DPT (dermatopontin)
- GSTM1 (glutathione S-transferase mu 1)
- NPY (neuropeptide Y)
- EXOG (exo/endonuclease G)
- DNMT3L (DNA methyltransferase 3 like)
- HSPH1 (heat shock protein family H (Hsp110) member 1)
- BMP15 (bone morphogenetic protein 15)
- MYNN (myoneurin)
- CCL4 (C-C motif chemokine ligand 4)
- COPS8 (COP9 signalosome subunit 8)
- CACNA1D (calcium voltage-gated channel subunit alpha1 D)
- RTN3 (reticulon 3)
- CASQ2 (calsequestrin 2)
- CLDN18 (claudin 18)
- DPM2 (dolichyl-phosphate mannosyltransferase subunit 2, regulatory)
- CDC14A (cell division cycle 14A)
- AIRIM (AFG2 interacting ribosome maturation factor)
- EMG1 (EMG1 N1-specific pseudouridine methyltransferase)
- METTL4 (methyltransferase 4, N6-adenosine)
- CA5BP1 (carbonic anhydrase 5B pseudogene 1)
- CCHCR1 (coiled-coil alpha-helical rod protein 1)
- TAX1BP1 (Tax1 binding protein 1)
- GNAI3 (G protein subunit alpha i3)
- EI24 (EI24 autophagy associated transmembrane protein)
- TAF7L (TATA-box binding protein associated factor 7 like)
- CRH (corticotropin releasing hormone)
- DRD1 (dopamine receptor D1)
- CTNNA1 (catenin alpha 1)
- CEP104 (centrosomal protein 104)
- HLA-DRA (major histocompatibility complex, class II, DR alpha)
- ZNF862 (zinc finger protein 862)
- MACROH2A1 (macroH2A.1 histone)
- GTF2E2 (general transcription factor IIE subunit 2)
- CCND2 (cyclin D2)
- NOC2L (NOC2 like nucleolar associated transcriptional repressor)
- FOXN3 (forkhead box N3)
- APBB2 (amyloid beta precursor protein binding family B member 2)
- NCR3 (natural cytotoxicity triggering receptor 3)
- APOOL (apolipoprotein O like)
- BHMT2 (betaine--homocysteine S-methyltransferase 2)
- PROS1 (protein S)
- CXCL5 (C-X-C motif chemokine ligand 5)
- CAMK2B (calcium/calmodulin dependent protein kinase II beta)
- DLGAP2 (DLG associated protein 2)
- ACAT2 (acetyl-CoA acetyltransferase 2)
- ACOX1 (acyl-CoA oxidase 1)
- CCND1 (cyclin D1)
- TAF9B (TATA-box binding protein associated factor 9b)
- HTR5A (5-hydroxytryptamine receptor 5A)
- ZNF91 (zinc finger protein 91)
- CYP11B1 (cytochrome P450 family 11 subfamily B member 1)
- ACKR4 (atypical chemokine receptor 4)
- CXCL3 (C-X-C motif chemokine ligand 3)
- AKR1C2 (aldo-keto reductase family 1 member C2)
- LFNG (LFNG O-fucosylpeptide 3-beta-N-acetylglucosaminyltransferase)
- APMAP (adipocyte plasma membrane associated protein)
- BNC2 (basonuclin zinc finger protein 2)
- GTPBP8 (GTP binding protein 8)
- GOLGA1 (golgin A1)
- CDKN2D (cyclin dependent kinase inhibitor 2D)
- ANKMY1 (ankyrin repeat and MYND domain containing 1)
- FRS2 (fibroblast growth factor receptor substrate 2)
- TEDC2 (tubulin epsilon and delta complex 2)
- RAD50 (RAD50 double strand break repair protein)
- APOE (apolipoprotein E)
- HMOX2 (heme oxygenase 2)
- CCNA2 (cyclin A2)
- ZKSCAN4 (zinc finger with KRAB and SCAN domains 4)
- ARHGDIA (Rho GDP dissociation inhibitor alpha)
- H2AX (H2A.X variant histone)
- CDK13 (cyclin dependent kinase 13)
- MAP3K4 (mitogen-activated protein kinase kinase kinase 4)
- MAP2K2 (mitogen-activated protein kinase kinase 2)
- IL6ST (interleukin 6 cytokine family signal transducer)
- PLPBP (pyridoxal phosphate binding protein)
- A4GALT (alpha 1,4-galactosyltransferase (P1PK blood group))
- PTPRF (protein tyrosine phosphatase receptor type F)
- XK (X-linked Kx blood group antigen, Kell and VPS13A binding protein)
- CDKN2A (cyclin dependent kinase inhibitor 2A)
- CHERP (calcium homeostasis endoplasmic reticulum protein)
- PPP1R3D (protein phosphatase 1 regulatory subunit 3D)
- CCNA1 (cyclin A1)
- NSG2 (neuronal vesicle trafficking associated 2)
- TRIM2 (tripartite motif containing 2)
- CPNE6 (copine 6)
- ANKRA2 (ankyrin repeat family A member 2)
- RPAP1 (RNA polymerase II associated protein 1)
- MPIG6B (megakaryocyte and platelet inhibitory receptor G6b)
- COL1A1 (collagen type I alpha 1 chain)
- DST (dystonin)
- EPB41L2 (erythrocyte membrane protein band 4.1 like 2)
- EPB41L1 (erythrocyte membrane protein band 4.1 like 1)
- DHRS12 (dehydrogenase/reductase 12)
- ETV2 (ETS variant transcription factor 2)
- FSHB (follicle stimulating hormone subunit beta)
- STK10 (serine/threonine kinase 10)
- NOTCH1 (notch receptor 1)
- GRM1 (glutamate metabotropic receptor 1)
- ELP4 (elongator acetyltransferase complex subunit 4)
- ZNF586 (zinc finger protein 586)
- ANGEL2 (angel homolog 2)
- LOC100170939
- ALAD (aminolevulinate dehydratase)
- ATXN2L (ataxin 2 like)
- CRISP1 (cysteine rich secretory protein 1)
- ATP6V0A2 (ATPase H+ transporting V0 subunit a2)
- KCND3 (potassium voltage-gated channel subfamily D member 3)
- COL6A3 (collagen type VI alpha 3 chain)
- CAPG (capping actin protein, gelsolin like)
- LMO4 (LIM domain only 4)
- MTMR7 (myotubularin related protein 7)
- PAGR1 (PAXIP1 associated glutamate rich protein 1)
- FZR1 (fizzy and cell division cycle 20 related 1)
- ADCYAP1 (adenylate cyclase activating polypeptide 1)
- CCKBR (cholecystokinin B receptor)
- FHL5 (four and a half LIM domains 5)
- FBXO24 (F-box protein 24)
- NBR1 (NBR1 autophagy cargo receptor)
- HLA-F-AS1 (HLA-F antisense RNA 1)
- IGHM (immunoglobulin heavy constant mu)
- COPS7B (COP9 signalosome subunit 7B)
- AP1S1 (adaptor related protein complex 1 subunit sigma 1)
- PPIB (peptidylprolyl isomerase B)
- LSM14A (LSM14A mRNA processing body assembly factor)
- CFH (complement factor H)
- BCL7C (BAF chromatin remodeling complex subunit BCL7C)
- PNP (purine nucleoside phosphorylase)
- NPM1 (nucleophosmin 1)
- SDHAF3 (succinate dehydrogenase complex assembly factor 3)
- GHR (growth hormone receptor)
- VCAM1 (vascular cell adhesion molecule 1)
- ANXA2P2 (annexin A2 pseudogene 2)
- ACTG1 (actin gamma 1)
- IPO13 (importin 13)
- ELK1 (ETS transcription factor ELK1)
- TAF1A (TATA-box binding protein associated factor, RNA polymerase I subunit A)
- GADD45A (growth arrest and DNA damage inducible alpha)
- VWA7 (von Willebrand factor A domain containing 7)

Down-regulated or lower (231):
AKR1C1, GTF2A1, ARHGAP15, ADAM5, H2AC6, ACTB, CLDN9, ARMC8, RPN1, GMPR2, IL1B, CACNG1, COL5A1, KHDC4, PLXNA1, H2AZ2, ACTR5, ALMS1, USP7, ACOT13, CLDN7, CTRL, CASP3, KIF14, UBE2L6,
FGFR2, JPT2, WIPF2, G6PC2, CHRNB3, BCL2L10, ELMO1, GPATCH3, GLDC, CHRNA6, EED, H2AC8, DCAKD, CCL5, COL4A6, CDC16, DDOST, CAMK2G, GLRX, GEMIN2, PDE4DIP, ANXA3, CHL1, FMO2, CES3,
GUCA2B, COA1, HNF4A, DLX4, EHMT1, ENOPH1, CD24, PUF60, HOXC4, GPR25, ASB1, STAT5B, SHB, DUSP3, FCAR, DNAJA2, RFX5, CD84, CACNG2, CYB561D2, CDV3, ASNS, ZC2HC1C, WASF3, ALOX12,
EPO, ACTR3, TOX4, CDHR1, HMGCS1, COL11A1, COL10A1, GORASP2, ATP6V1A, ATP6V1D, MVB12B, CNN3, APAF1, RRN3, LSR, ARHGEF40, ING4, TCERG1, GUCY1A2, VPS72, PHKB, FGF18, FBXO11, CDHR5, BTN3A1,
F3, COL16A1, FRAT2, ANKRD36BP2, CCL18, FTSJ1, GPR161, NIPSNAP1, ATP5MJ, SGF29, EPRS1, CROCC, BCL6, ELMO2, CHRNG, C2CD2, TIMM17B, HAMP, EIF2AK1, EGFR, ADCY1, DHRS2, CD47, FUBP1, HOMER3,
CASP10, DDR1, APPBP2, AMD1, ATP6V0A4, CDKL5, FRAT1, HILPDA, GNAO1, DBN1, BAD, ATP8B4, SH3BP5, EHBP1, ERLIN1, DNAJC6, H2BC5, ANKRD12, DSCC1, TFDP1, DGKA, KDELR2, OXCT1, CASK, HHEX,
GHITM, DEGS1, TRAM2, SIRT5, PCLAF, CDC42EP3, GSTA1, GPX7, GK, CDH18, NPAS1, CYP2D6, ARHGAP26, ARID5B, ASIC2, ANXA5, ADGRE3, AURKA, PTPRC, CHD7, ADD3, CYTH1, TRAPPC6A, GNAS, GPAA1,
EIF4G1, SMNDC1, AMH, BIN1, GFI1B, HNRNPC, ALX3, DAXX, SPTAN1, IKBKE, C7, GMIP, BACH1, HROB, CHAT, AQP1, JMJD6, FOLH1, ARSB, SOX11, SLC22A1, DUSP4, SLC25A46, ATRX, FLOT1,
XBP1, TUBB6, FZD2, FBXO42, PCM1, CYP1A1, ARL1, GPLD1, FERMT2, ASGR1, METRN, NENF, CDKN1C, DCK, CHRNA4, ACSL5, ANKRD27, CNOT7, ELAC1, ATP6V0A1, PSME2, PSMC6, AP4S1, GABRA5, ARHGDIB,
ITGB5, TP53BP1, MYBL2, PRDX6, MNAT1, GABRG2
